Organism: Homo sapiens
Source: Enrichr library L1000 Kinase and GPCR Perturbations
Set type: genes differentially expressed after knockdown, knockout, mutation or overexpression of the named gene
Resource: https://clue.io/

Up-regulated or higher (300):
CNNM2 NEUROD2 AKAP5 BRSK2 EPB41L4A-DT TEX11 PSG1 PACC1 KRT38 KEAP1 DOC2B MRPL44 PDHA1 NR5A1 ROBO4 PPY2P GAST EPB41L4A GUCY1B2 DOCK5 NUDT7 BEST1 SLC22A14 KIR3DS1 GTPBP4
LONP1 FOXH1 RCVRN MTA2 OR12D2 KANK3 KCNG1 ACKR5 H2AX SCN2B GRIN2A ANGPT4 KIR2DS2 CCR4 HIF3A EEF1B2 SHOX CDKL5 IGLV6-57 TAS2R7 RPL13A PLAAT2 TACR1 HOXA3 PFKFB4
CHRNE NUP50 SAGE1 PHAF1 RPS8 LATS1 FFAR3 MYO3A HYDIN CYP2U1 OTUB1 PROP1 KIR3DX1 MTNR1B SCNN1G PAFAH1B2 OSBPL7 TSSK2 CLDN18 NEUROD6 TRPC3 LOC51145 CBX8 FSTL4 RPS6
PDCD2 ACR ADAM30 RPL7 WNT6 GJB4 RPS3A INKA2 CYP2R1 FN3K GPR50 KIR2DL1 SSX7 PLEKHM2 MYOZ1 MAP2K7 RBMXL2 SH2D3A TPT1 CACNA1B RNF40 SLC66A3 GABRQ ASCL3 HCRT
PIK3R4 PMM1 HNRNPA2B1 CYSLTR1 AFF2 GCKR SH2D3C LYZL6 DDX49 CEACAM4 CNGB3 ELL PFDN6 HESX1 ADAM7 IL36A PRKAR1B MAP3K19 MAPK4 TACR2 TTTY2 CLEC4M GRM5 RUNX2 RPIA
PABPC1 SAFB TRPV5 KIR3DL3 LOC100507164 TUB ICOSLG DUOX1 KCNA2 GDF11 DOCK9 ADAMTS8 LOC100131825 UBE4A PTCH2 CACNA1E CRTC1 POU3F3 ZNF518A CA5A TAS2R4 GPR31 SYN3 ASMTL-AS1 FAM120C
ZNF208 PCDHB1 PPP4R2 PCDHGC3 HTR4 SEMA4G GRIN1 PLA2G2E SPTBN4 SCN10A USP2 INSL6 KIR2DL2 MYCNOS GPR12 OBSCN POMP PRPF38B WNT1 KCND1 SCN8A OTUD4 LOC57399 DYRK1A RNF2
SRRM1 JPH3 LINC00474 ANKS1B SMG7-AS1 SLC6A13 ANP32CP PTPRB PRKACG GH1 FRMD4B CSH1 SWAP70 FNDC8 EFCC1 SERPINA10 RPL10A BRD7P3 INPP5K MRE11 ZNF613 HES2 KEL NPPA PSG7
GABRG3 NHLH2 SUGP1 OR1G1 RPL3 DUX1 GPR135 KMT2A LGALS13 HPS6 CCL16 ST8SIA2 ACHE ELK1 XCL1 GRAP RBMY2FP TRIM46 BUD31 ZNF335 ADGRE3 TAS2R16 KLF8 ARHGAP10 MT1G
COX5B KLK13 PMFBP1 CDKL2 CSH2 ARHGEF7 SLC14A2 APBA1 MRTFA CDON HMX1 ABCB11 CHRND RHO PDE6A NPBWR2 DNM2 H1-6 ARHGEF15 LZTS1 CASKIN2 OR2J2 CRISP1 DCC B3GALT1
CRYBB1 LOC100129648 SEMA7A PRKN TP53I11 NR6A1 APEX1 NOL12 SLC4A5 TNK1 GPX5 NOCT TRPM6 TSPY1 CASR CBX2 AMELY SLC25A4 NPY6RP ICAM5 DNAJC28 CPNE7 KSR1 CDX4 VENTXP1
PDIA2 EYA3 ESS2 OR1D2 RPL12 TAAR3P KIR2DS3 GCNT4 URB1 PSG11 POLR2A RBM22 GRID2 SNW1 ROBO3 GH2 KRT4 ATP2B3 NOS1 RELA BEST2 PRKCG MUSK MTMR8 ICAM4

Down-regulated or lower (300):
ABCC9, ACOT11, ACTR1B, ADAM18, ADCYAP1R1, ADGRV1, ADRB3, AGPAT4, AIPL1, AMACR, ANKMY1, ANKRD53, ANP32A-IT1, ANXA7, ARHGAP28, ASTN2, ATP5MC2, ATP5PD, ATP6V0A2, ATP8B3, BAIAP2L2, BCO1, BLTP3B, BMP3, BPESC1,
C13ORF41, C1orf35, C5AR2, CABP2, CABP5, CAMK1D, CAT, CBFA2T2, CCDC121, CCDC40, CCL27, CD63, CEP112, CEP290, CEP41, CFAP43, CFAP46, CHM, CHRNA4, CLSPN, CLUL1, CNTN5, COA1, CPNE6, CRYBB2,
CSNK1G1, CYLC1, CYLC2, DCAF13, DCAF7, DCLK2, DDX19A, DHDDS, DHRS7, DIO3, DKFZP434C153, DMC1, DNASE1, DOLPP1, DSTYK, DUSP4, DYM, EIF3F, EMC1, ENTPD4, EPO, EXOC7, EXOSC1, FAM13C, FAM163A,
FAM224A, FBXO4, GABARAPL3, GALT, GARNL3, GFM1, GJA9, GLE1, GLI2, GNAT3, GOSR2, GP5, GP6, GTF3A, H3-4, H4C6, HGC6.3, HNF4A, HNRNPA3P1, HS3ST3B1, HTATSF1, HTR2A, HUNK, IBTK, IFNA2,
IFNA8, IFT81, IGSF9B, IL11, IL12B, IPO9, IRGC, ITFG2, ITGB1, KATNB1, KCNA10, KCNH1, KCNH6, KIAA0319, KIAA1654, KIF24, KNL1, KPLCE, KRT3, KRTAP9-9, KYAT1, L2HGDH, L3MBTL1, LAMB4, LCMT2,
LCOR, LEMD3, LGALS14, LHCGR, LIM2, LINC00588, LINC02249, LINS1, LOC100287387, LOC100287483, LOC100505960, LOC646934, LPCAT3, LRRC14, LRRC41, LZTR1, MAGEC3, MAP1A, MAPK1IP1L, MATN1, MBNL1, MBOAT7, MBTPS2, MEOX2, METTL22,
MGC4859, MIA2, MIP, MLXIP, MMP16, MON2, MSH4, MTNAP1, MYO7B, NCKAP1, NDUFAF5, NDUFS2, NF1, NFX1, NIPSNAP1, NOX3, NPHP4, NPY2R, NSUN7, NUMB, NUP188, OAZ1, OCLM, OPN1SW, OR10H2,
OR11A1, OR12D3, OR1E1, OR1F1, OR1F2P, OR2J3, OR7A17, OR7E19P, P3H4, PAPOLB, PBOV1, PCDH11Y, PCDHA10, PCDHA2, PGK2, PKM, PLCB2, POLH, POU3F4, POU4F2, PPEF2, PPIA, PRKAA2, PRO2012, PRR3,
PTGER3, PTGFR, PTGIR, PTH, PTPRJ, RAB28, RAB3GAP1, RAB40AL, RABEP1, RAD52, RBBP4, RFX3, RGP1, RGS6, RHEB, RND2, RND3, RNLS, RPL29, RPS14, RTEL1, S1PR2, SART3, SCAND2P, SEC24D,
SGCD, SLC1A7, SLC22A6, SLC25A31, SLC25A5, SLC2A4, SLC30A4, SLC34A1, SLC39A9, SLC5A2, SMAD5, SMIM14, SMIM2, SNAPC3, SNRPD3, SNX16, SOX1, SPAG5, TAB1, TAS2R13, TBCCD1, TBX4, TCF12, TCL6, TEX12,
THRB, TLL2, TM2D1, TMBIM4, TMC7, TMCO1, TMED1, TMF1, TMPRSS5, TNKS, TNPO2, TREH, TRIM15, TRMO, TRPC5, TSPAN15, TSR3, TSSK1B, TTC23, TUBAL3, TUBB7P, TUBG2, TUBGCP5, UEVLD, USH2A,
USP22, VEZT, VIP, VPS39, WRNIP1, XIAP, YIPF1, ZBTB33, ZBTB6, ZDHHC18, ZFP37, ZFR2, ZNF157, ZNF197, ZNF221, ZNF236, ZNF250, ZNF407, ZNF440, ZNF446, ZNF484, ZNF510, ZNF80, ZNF821, ZNF839

Gene set: VRK1 knockdown 96h PC3
